Gene set: WAY-405
Species: Homo sapiens
Database: Enrichr library LINCS L1000 Chem Pert Consensus Sigs
Set type: genes differentially expressed after treatment with a drug or compound
Resource: https://maayanlab.cloud/sigcom-lincs/#/Download

Up-regulated or higher (245):
FILIP1L, TESC, GALNT3, RPL10, RASA1, ASPN, CDC42EP3, CXADR, PLA2G2A, COL5A2, FNDC3B, CDC14B, PLAT, SULF1, CLEC11A, GUCY1B1, RGS4, UNC13B, PXDC1, ZMYM2, DKK1, HP, PLN, CX3CL1, TMC5,
NUDT4, EPHB2, GPA33, SYT11, PLAAT4, PPP2R5E, SERPINA1, ALDH1A3, FABP1, TBX3, ACSL5, MGP, HSD17B6, SMAD6, NFATC3, ZNF22, LTBP2, SYNE1, KANK1, TCIM, MSLN, ADGRE5, DEPP1, NARS2, OLFM4,
HGF, SEH1L, BCAS1, KLHDC2, ZFAND5, LTBP1, GAREM1, SLC20A1, NPRL2, PCTP, ARL4C, SFTPC, SHC1, VAMP3, TMX4, NOTCH2, PCP4, EDNRA, PDGFRA, P4HB, TIMP3, TMEM258, CFTR, SCRG1, IVNS1ABP,
SLC26A2, NARF, APOBEC3G, SMAD7, ITGB1BP1, BGN, GOLIM4, AOPEP, ACAT2, SPARC, CMTM6, YIF1A, LSM5, FAXDC2, TMBIM1, RPS6KA2, CES1, DMBT1, WSB1, TBX2, PAK1, SLPI, EPHA3, RPS26, RAI14,
MFGE8, GZMA, VPS51, SV2C, CDH17, NPEPL1, TSPAN6, CACNA2D2, RCN2, HAPLN1, HPGD, IL2RG, SEMA5A, METRN, DIXDC1, EML3, ACOX1, EFNB2, CREB3L2, FADS2, PUDP, PCNA, UBE2C, TSPO, MRPS16,
CLIC3, PRSS3, ENC1, CEACAM6, DNAJA3, GNE, CHST2, PTGIS, CALR, CLTA, TENT5A, RNF128, PLAAT3, LBH, FKBP11, SLC4A4, PID1, SFTPB, SORBS1, POSTN, HOPX, TSEN2, S100A6, LDLRAD4, ALG8,
AUTS2, CKLF, NUP85, LTA4H, NECTIN3, ZBTB5, RBKS, LGALS1, RBPMS, SPINK1, PDGFC, GSAP, FRY, ITGA4, LYPD1, CASK, NT5E, AAMDC, CASP1, ITGA3, LGALS4, KLF5, CDK5RAP3, KCNAB1, RARRES1,
DLC1, CEACAM1, CLNS1A, CCND2, COMP, CCDC85B, SDS, LPIN2, CEACAM5, CCL4, CCL5, CAVIN2, THAP12, SPINK2, DACH1, DPM3, C4BPA, PCDH9, SNAP25, ABCC3, STAP2, MUC13, SMARCC2, HAL, MTA1,
ASL, RFNG, ID1, TMEM50B, CDK8, PGGHG, PCK1, SMC1A, ADGRF5, DTX4, NDNF, GALNT6, LGALS3, MYLK, TLR4, MELK, PGD, KRT20, CHI3L1, ADD3, PLPP3, CFI, CTSE, AZGP1, NFKB2,
GNAQ, ITGBL1, LRRN3, MAP3K5, POF1B, HEPH, IRX5, FLRT3, UROD, KLF2, DKK3, FERMT1, GAB2, ATP8A1, ZBTB20, LAMP5, TRIM31, DUOX2, CST7, TMEM100

Down-regulated or lower (248):
TCTN2, EFHD1, CST4, POU2AF1, ANOS1, ATP6V1A, ADM, SERPINB2, MCCC2, CGA, POLR2I, PSMD4, PPP2R3A, MAFB, BASP1, DLK1, THBD, LTF, NKX2-2, TFPI, CALML3, P2RX5, FABP5, BTBD3, S100A9,
NKX3-1, KRT5, AKR1B10, CDC42SE1, TMEM268, MCUB, HACD3, BIK, STATH, MARCKSL1, DDX3Y, SFRP1, FUT9, TPD52, LRRC23, NRCAM, S100A7, CORO1A, ENOPH1, CACNA1A, PROM1, ELF4, DSE, NUCKS1, FUT8,
BEX3, KLK11, PBK, CDK5R1, SLC7A11, CCL8, PAX6, GPNMB, RRAGD, PGAM1, CXCL12, CST1, EFHC1, LGALS3BP, HSPD1, CCNB1, DIPK1A, LCP1, MT1X, L1CAM, TES, DCT, CXCL13, APOD, BACH2,
CAMK2N1, TRPS1, LY6D, EMC2, HNRNPD, QPCT, HEY1, EXOSC9, MYO5A, MCF2L, FAM107A, GCH1, HMGCS1, CYB5R1, CD44, SOHLH2, RASIP1, SH3BP4, BBOF1, TRIP13, INSM1, SELENOP, ZBBX, COBL, REV3L,
C3, MLF1, INHBB, FOXF2, SMARCD2, SOX13, MUC16, AK4, RHOH, ITPRID2, RAB29, PRKD3, CXCL1, ATP6V0E2, GPR37, HSPA2, CPS1, PEX5, CHGB, COL6A3, SERPINB9, NVL, MRPS31, UBQLN2, KDM5D,
KRT15, SHTN1, HHEX, IGFBP5, SSX1, ZNF106, CHEK1, SLC19A2, ACTG2, C1QB, ACLY, NUAK1, DHRS2, NELL2, CTSH, USP13, MAGEA1, TMEM158, CD79A, FBXO21, S100A8, MAPK6, MAGEA6, MB, POPDC3,
TMPRSS3, DNMT1, USP6NL, SHOX2, ATP6V1D, NPDC1, DHTKD1, FOXG1, COL4A5, TOP2A, COL6A1, TFAP2A, PIM2, UCP2, KRT14, TBC1D31, PTHLH, SCG5, KCNN3, JCHAIN, TIMM9, LAPTM4B, FNBP1, APPBP2, DLD,
SST, C1QA, HMG20B, TYRP1, DSP, ST14, RASSF2, COPS7A, ANXA6, ATP2A3, IDO1, TNFRSF17, STC1, NUPR1, IGF2BP3, KRT19, CALML5, CCNC, EIF5A, TPBG, KRT17, SPA17, SLCO2A1, DIP2C, HNRNPL,
RGS13, PADI2, KRT6A, SRPX, ZNF467, DCLK1, CFD, ALDH9A1, ADA2, RHCG, RUVBL1, VAMP8, TBC1D8, DEGS1, CA8, CD40, SDCBP, GAL, PTS, ZIC1, SLC7A5, KRT8, CCDC81, STAP1, MYO5C,
MAGEA3, MAGEA4, AIM2, PRAME, TRAF3IP2, PBX1, SLC35F2, TPPP3, TBC1D9, NRN1, EEF1A2, GMPR, NEBL, SPINK5, SPAG6, CXCR5, KRT81, KRT13, SOBP, AP1M2, TCL1A, PIP, MAGEA12
